# LJP006 HS578T 24H-WZ-4-145-0.37

Organism: Homo sapiens
Source: Enrichr library LINCS L1000 Chem Pert
Set type: genes differentially expressed after treatment with a drug or compound
Resource: https://clue.io/

Up-regulated or higher (101):
- FADS3 (fatty acid desaturase 3)
- ATP1B1 (ATPase Na+/K+ transporting subunit beta 1)
- S100A9 (S100 calcium binding protein A9)
- FNBP1 (formin binding protein 1)
- IFITM2 (interferon induced transmembrane protein 2)
- HSPA2 (heat shock protein family A (Hsp70) member 2)
- TPP1 (tripeptidyl peptidase 1)
- CRYAB (crystallin alpha B)
- SF3B1 (splicing factor 3b subunit 1)
- SERPINF1 (serpin family F member 1)
- FTH1 (ferritin heavy chain 1)
- IGKC (immunoglobulin kappa constant)
- TFPI (tissue factor pathway inhibitor)
- CTSB (cathepsin B)
- IFITM3 (interferon induced transmembrane protein 3)
- IRS2 (insulin receptor substrate 2)
- POLG2 (DNA polymerase gamma 2, accessory subunit)
- FGB (fibrinogen beta chain)
- CPT1A (carnitine palmitoyltransferase 1A)
- GABARAPL1 (GABA type A receptor associated protein like 1)
- BEX1 (brain expressed X-linked 1)
- MYO1D (myosin ID)
- H2AC6 (H2A clustered histone 6)
- LEPROT (leptin receptor overlapping transcript)
- CDKN1C (cyclin dependent kinase inhibitor 1C)
- COL18A1 (collagen type XVIII alpha 1 chain)
- CAP2 (cyclase associated actin cytoskeleton regulatory protein 2)
- TSPYL5 (TSPY like 5)
- INSR (insulin receptor)
- C6orf62 (chromosome 6 open reading frame 62)
- EFNA1 (ephrin A1)
- GNAI1 (G protein subunit alpha i1)
- FGA (fibrinogen alpha chain)
- UBXN4 (UBX domain protein 4)
- ARID5B (AT-rich interaction domain 5B)
- FGL1 (fibrinogen like 1)
- BST2 (bone marrow stromal cell antigen 2)
- GLS (glutaminase)
- SH3BGRL (SH3 domain binding glutamate rich protein like)
- HAPLN1 (hyaluronan and proteoglycan link protein 1)
- TSPAN31 (tetraspanin 31)
- HACD1 (3-hydroxyacyl-CoA dehydratase 1)
- SERPINB9 (serpin family B member 9)
- CARMIL1 (capping protein regulator and myosin 1 linker 1)
- RARRES2 (retinoic acid receptor responder 2)
- MFAP5 (microfibril associated protein 5)
- NREP (neuronal regeneration related protein)
- RHOQ (ras homolog family member Q)
- S100A8 (S100 calcium binding protein A8)
- TNNT1 (troponin T1, slow skeletal type)
- NNMT (nicotinamide N-methyltransferase)
- LOC220594
- FGG (fibrinogen gamma chain)
- CREG1 (cellular repressor of E1A stimulated genes 1)
- CITED2 (Cbp/p300 interacting transactivator with ED-rich tail 2)
- S100A12 (S100 calcium binding protein A12)
- MAGED2 (MAGE family member D2)
- IFITM1 (interferon induced transmembrane protein 1)
- SLC25A4 (solute carrier family 25 member 4)
- PLAAT3 (phospholipase A and acyltransferase 3)
- KRT17 (keratin 17)
- NRIP1 (nuclear receptor interacting protein 1)
- ACTC1 (actin alpha cardiac muscle 1)
- VAT1 (vesicle amine transport 1)
- KRAS (KRas proto-oncogene, GTPase)
- OLFML3 (olfactomedin like 3)
- ISG15 (ISG15 ubiquitin like modifier)
- SEMA4C (semaphorin 4C)
- PNRC1 (proline rich nuclear receptor coactivator 1)
- RBP1 (retinol binding protein 1)
- PLIN2 (perilipin 2)
- LXN (latexin)
- COMP (cartilage oligomeric matrix protein)
- ST6GAL1 (ST6 beta-galactoside alpha-2,6-sialyltransferase 1)
- SELENOW (selenoprotein W)
- SLC1A4 (solute carrier family 1 member 4)
- CEBPD (CCAAT enhancer binding protein delta)
- C1orf115 (chromosome 1 open reading frame 115)
- PDK4 (pyruvate dehydrogenase kinase 4)
- ANXA4 (annexin A4)
- COX7A1 (cytochrome c oxidase subunit 7A1)
- XIST (X inactive specific transcript)
- IFI6 (interferon alpha inducible protein 6)
- LGALS3 (galectin 3)
- CTH (cystathionine gamma-lyase)
- ERBB2 (erb-b2 receptor tyrosine kinase 2)
- SLC1A1 (solute carrier family 1 member 1)
- IGHM (immunoglobulin heavy constant mu)
- STK38L (serine/threonine kinase 38 like)
- LAMP2 (lysosome associated membrane protein 2)
- CD14 (CD14 molecule)
- COL11A1 (collagen type XI alpha 1 chain)
- LEPR (leptin receptor)
- ADIRF (adipogenesis regulatory factor)
- IFI30 (IFI30 lysosomal thiol reductase)
- TCIM (transcriptional and immune response regulator)
- ASS1 (argininosuccinate synthase 1)
- PIEZO2 (piezo type mechanosensitive ion channel component 2)
- TPST2 (tyrosylprotein sulfotransferase 2)
- IDH2 (isocitrate dehydrogenase (NADP(+)) 2)
- PPBP (pro-platelet basic protein)

Down-regulated or lower (103):
EXO1, H2AX, PMAIP1, RFC2, AZGP1, TRIP13, PNP, ID1, BRCA1, SCGB2A1, TOP2A, AKR1B10, DCK, CDC6, TACC3, MCM4, GALNT3, KIF4A, TNC, CCNA2, CRISP3, CENPU, LIG1, PHLDA1, ASPH,
MAD2L1, SPRY2, CRYBG1, TIMELESS, NSD2, DDX3Y, IGF2BP3, CDCA4, PARP2, F3, RRM2, PRKDC, KDM5D, AURKB, FOXF1, MYBL1, NCAPH, GINS1, FEN1, CEP55, POLD2, ASF1B, NIBAN1, HJURP, PCNA,
CCNF, UBE2S, CDC45, FOXM1, MCM5, ATAD2, RRM1, ITGA6, RANBP1, RAD51AP1, ELOVL6, RBBP8, NCAPG, FOSL1, BMP2, SLC20A1, MKI67, MAP4K4, JUN, BIRC5, LMNB2, HMGA2, MCM3, CD44, TSPAN1,
CDK2, MCM10, SFRP1, ORC6, EZH2, DNMT1, TK1, RFC4, RFC5, FABP5, RNF128, CSE1L, CKS2, EIF1AY, DTL, CDC25A, WNT5A, NET1, ZWINT, PBK, MAP7, NT5E, CCNE2, CDK1, GGCT,
MELK, KIF18B, CADM1
